# BRD-K20451745

Organism: Homo sapiens
Source: Harmonizome dataset LINCS L1000 CMAP Chemical Perturbation Consensus Signatures
Set type: small molecule perturbation
Association: gene-small molecule associations by differential expression of gene following small molecule perturbation
Measurement: gene expression by L1000 assay

Increased expression (191):
ASNSD1, HSPA14, TIAL1, POLR3K, LSM2, MRPL39, PSMA4, PFDN1, ZNHIT3, MRPL22, SLIRP, PCLAF, TFAM, MRPL42, HIGD1B, RFK, RCN2, ATP5MJ, RPL26L1, THAP1, MED18, POLE3, PTS, NDUFB1, SS18L2,
COPS4, BTBD1, COPS2, LSM3, ARMC1, TFDP1, PRRX1, PLN, GMPR2, PTPRM, MRPL48, PUDP, YAF2, NEDD8, NT5C3A, GEMIN2, PCID2, ZNF124, DHRS7B, MRPL35, MRPL58, RLIG1, GLRX3, CUL5, SMIM8,
ACOT9, LST1, CNIH1, EED, GLMN, EEF1E1, ATP5PO, SMC2, GTPBP8, RCHY1, NGDN, TMEM126B, TOGARAM1, CD86, BCKDHB, PALS1, ZNF35, ZFAND1, RAB23, PSMA1, UTP11, CDKN3, GTF2A2, VRK1, TIMM10,
CYB5R4, CXCR6, HTR2B, METAP2, FKBP3, PSMA3, PSMD14, UBE2V2, DEPDC1, MRPL13, NDUFS3, MTF2, RTP4, ELOC, FAU, TMEM14B, DCK, SCN2A, VTI1B, EVI2A, GTF3A, SLC19A4P, ITGB3BP, CD84, LEPROT,
MRPL17, ANKRD46, WASHC3, CSNK1G3, CRYZL1, AIF1, PPP4R3A, KLF5, EIF2S1, IFNG, IPO5, MAIP1, ASPN, ABT1, POLE2, RMI1, STOML2, ABCB7, GTF2H5, CYP7B1, DLGAP1, ST20, MARCHF5, ATP5MF, THOC7,
PSMC1, C11orf58, ILF2, UCHL3, THUMPD2, PIGH, MRPS28, RNF14, NDUFA7, SNRPG, PFDN4, TPRKB, TTC4, FRMD4B, C19orf53, RNF115, RWDD1, LPAR6, DSCC1, RBM7, ZNF277, TRMO, SNRNP25, TTC33, SKIC8,
HOXA11, MRPS33, ZNF22, RHOT1, SUMO4, SLC25A12, FERRY3, RBX1, ETF1, LSM6, LY86, KPNA3, LRRC40, TMEM11, OXSM, ATP5PF, ITGAE, ING3, GDE1, ADGRF1, ATG12, SLC27A5, IL33, HIGD1A, DCTN4,
NCK1, CCR5, ZMPSTE24, MRPL46, HMGB1, TSPAN6, TWSG1, CCNH, ATP5MG, PRDX3, TMEM242, PRSS23, GATA2, KYAT3, TMEM70, TEX30

Decreased expression (160):
HSP90B1, DNAJB2, TMEM97, XBP1, HSPA5, SEC61A1, SLC2A6, NES, NUCB1, CKAP4, PTPRZ1, CRELD2, CRYBG1, CYB5R2, HMGCS1, AACS, EPRS1, TUBA1A, GMPPA, PLOD3, SREBF2, CLSTN1, DPYSL2, WFS1, TPR,
DHCR7, HMGCR, GOLGB1, FDPS, SDC3, G6PD, SLC6A9, SDF2L1, PLXNB2, LDLRAP1, GBA1LP, LSS, SLC25A1, SEC63, FDFT1, HMGCS2, PDIA6, CBS, HECTD3, PACSIN2, WLS, ACO2, FZD2, LPCAT1, DGKA,
CTC1, PIM1, COL6A2, POU5F1P3, PLD3, SCARB1, TUBA4A, LMF2, CIRBP, PNPLA3, HNRNPA2B1, XRCC6, HK1, IGF2R, ZZEF1, SGSM3, GRN, JUND, AP2A2, DDIT4, COLGALT1, NUDC, MSMO1, GDI1, KATNB1,
ACTN4, ERP29, ATP6AP1, MBTPS1, COL9A3, LAMP1, MINK1, TCF25, PCSK5, GUSB, PLOD1, PBXIP1, HYOU1, CDK5RAP3, YIPF3, ULK1, TMEM214, FICD, PXDN, PRDM14, PCK2, ST8SIA5, PLXND1, PPIL2, LIN28A,
PCSK7, PDIA4, BCL3, ARSA, GOSR2, UBE3B, IGF2BP2, CTSA, MAP1B, WDTC1, RABEP2, PNPLA6, MVK, ARHGAP45, CTSL, VOPP1, SNRNP200, PI4KA, ARAF, PAPSS2, LONP1, CYP51A1, KLF11, SERPINH1, CYB5R3,
MACF1, LDLR, AFAP1, GANAB, JARID2, RORB, FKBP2, TCF7L1, TP53I11, GBF1, MVP, DOCK10, DENND2A, PLXNA1, WARS1, MSN, SYNE2, LY9, NAGK, PDGFA, DMP1, KIAA0513, HERPUD1, LMBR1L, FUS,
RRBP1, WBP2, CDC25B, TOM1, GARS1, RUNX1T1, RPS6KA2, ARFGAP3, MVD, DAP
